BRD-K54948591
Homo sapiens, Harmonizome dataset LINCS L1000 CMAP Chemical Perturbation Consensus Signatures

Set type: small molecule perturbation
Association: gene-small molecule associations by differential expression of gene following small molecule perturbation
Measurement: gene expression by L1000 assay

Increased expression (207):
GPRASP3, TM9SF2, NPTN, UBAP2, RNF103, RPS24, TUT7, POF1B, DNAJB12, MYO5A, REEP5, SERINC5, SPR, OR11A1, RTF1, ZNF331, RPS4X, UBE3A, PWWP3A, KCNB1, REEP4, NOL4, NMNAT2, RPL37, CLC,
REG1B, RPL7A, LGR4, GADD45B, UGDH, TUFT1, TRIM26, LIMK2, RPL30, ATG2A, YTHDC1, USP3, RMND5A, COL11A1, VNN2, PDLIM5, NUP58, GPR137B, R3HDM2, CHCHD7, RPS15, RAB21, MAP2, DEFB126, PPFIA3,
STIMATE, GATA6, REG1A, TREM1, PPY, AGO4, GOLPH3, CELSR3, CAB39, RGS2, MYT1L, ZFAND5, CEP72, IL9, YY1AP1, RYR2, HYOU1, C5AR1, STEAP1, EGR2, CTH, RNF6, PIP4K2C, BRD1, ARHGAP33,
EGR3, TSPYL2, RNF186, PLXNA2, FOSL2, ING1, DNMT3L, ERBB4, PHF20L1, RPL21, STXBP5L, PIAS1, MICAL2, NFRKB, LRRC2, KCNJ6, FOXJ2, DUSP9, RPS18, ATOSB, REG3A, FAM3C, SCAMP5, FBXL18, ADAP1,
STK38L, ZNF419, APBB3, PPM1B, MAML1, MAFB, NAA50, CNOT4, OR3A1, FRAT2, FCGR3B, MARCHF8, OR7A17, ING2, PNLIP, SRF, ADAMTS5, USP1, MCOLN1, RPS23, PRKRIP1, EFNA1, KIAA0408, DIAPH2, R3HDM1,
SPAST, ABCC8, PLXNB3, DPP8, RPLP1, KDM4A, DPF1, RPUSD2, KLHL18, SYNE2, DCP2, CNTN1, G3BP1, RPS10, PWAR5, PID1, NDST3, TIGAR, SORL1, ACSL6, JTB, CPA1, CEBPB, HECA, EGR1,
BTF3P11, SF3B3, ACSL1, FCF1, MIA3, MYO5C, SERPINB7, MAP2K1, PPP2R3B, SLC12A1, TRIM52, SMG7, SMARCA2, CPA2, SLC35D1, SLC7A5, RAB3GAP1, PLIN4, EGR4, PDS5B, SNRK, SLC12A2, TBC1D17, HGD, RPS27A,
MKNK2, HMGXB3, RPS14, PARP6, MARF1, APC, TAX1BP1, BSN, WDR26, DDX42, EIF1AX, SPINK1, C21orf91, ATRNL1, ARPC2, BAHD1, ZNF432, GPC5, PILRB, VTCN1, APOL5, SGCG, PAIP2B, FAM53C, OMD,
UMOD, CBLL1, MRTFA, TMEM158, UBE2B, PVT1, SMC1A

Decreased expression (216):
VIM, ECH1, PHB1, RPL39L, DEFA6, CXCL14, UBE2C, BCL7B, PRCP, UCK2, EMID1, CYTL1, EMP3, ARL2, NIPSNAP1, PDE6B, KCNC3, CD63, CNGB3, MYL6B, CXCR4, POLR3D, USP14, NME4, CCL19,
OGFOD3, WFDC2, DPH5, ADCY3, TNC, BEX4, EGFR, LPAR1, SLC28A1, TRIM13, FN3KRP, ARL6IP4, P3H3, ECI2, PIH1D1, SEPTIN9, LSM4, ALG8, FUZ, SERPINB6, DNPH1, PTPRCAP, HOXB7, PSMB6, DLX6,
HOXB2, PSMB3, CISD1, EFEMP2, LAX1, ACAP1, CCL21, TRPC2, UBL4A, SIGIRR, SIX1, CD34, DCHS2, IFNA6, MRPL17, CNN3, BIN1, SLC22A5, POFUT1, DDX52, UBA6, CDKAL1, CFAP70, UXT, TNR,
FAM124B, LIMA1, PDK1, ASB13, TBC1D2, PAX2, CD40, PCOLCE, ACAT1, MATN1, NDUFS8, MDK, BANK1, SPART, DUOX1, AFF3, KIT, SLFN12, ARFIP2, PHYH, MTMR2, LGALS9, MAL, SLC22A7, TRAF3IP2,
C11orf21, TCTN2, HOXB3, NUP205, A4GALT, OR7C1, PSMB1, HTR5A, USE1, LMAN1L, ELP3, PCBD1, GRAP2, DBH, MYCBP, CST7, HAMP, TSKU, ORAI3, PRB3, PMF1, ICAM3, DDAH2, CD53, ITGB7,
PDLIM4, PSMB10, RANBP1, GPR20, CYBA, FAM107A, ESPN, F2RL2, THNSL2, PXMP2, EVA1B, AGK, NIPSNAP2, ECHDC3, FIBP, MEOX2, TRAF1, DCSTAMP, IL3RA, SLC16A8, OPA1, TSPAN32, FBN2, PLP2, MYLIP,
BEND5, NISCH, SCN5A, IER3, RBPJL, CSF1, NELFE, NR1H3, LAGE3, FZD10, PSEN2, NME3, THAP12, ECI1, PCBP4, PRB4, MPG, CHST2, SERPINB3, TMPRSS11D, FCAR, HCP5, TBX6, PAAF1, NME7,
RAD51D, APOE, PSD3, SACS, AQP1, RAC3, PGLYRP4, CWF19L1, PLPP3, TSR3, HMGB3, SLC25A24, BCL2L10, SCNN1G, PLPP2, SLCO2A1, MECR, DTNB, PGRMC1, MRPL12, PTPRM, PPP2R3A, ENOSF1, HPSE2, DRAP1,
POT1, PDE3A, STK39, P2RX4, NDUFA10, HDAC2, PTPN12, HDDC2, KCNG2, PDLIM1, TUBB2A, CLU, CRABP2, COPS6, BDH2, ABCB11
